Organism: Homo sapiens
Source: Harmonizome dataset Tahoe Therapeutics Tahoe 100M Perturbation Atlas
Set type: drug perturbation
Association: gene-drug perturbation associations by differential expression of gene following drug perturbation
Measurement: gene expression by RNA-seq

Increased expression (100):
IGFBP3, TGFBI, COL6A3, HSP90B1, HSPA5, NDRG1, ERRFI1, MYH9, CALR, FTH1, GBE1, FN1, COL5A1, ANXA2, RABGEF1, ZSWIM6, FAM13A, LRRFIP1, CD44, HDLBP, PRELID2, SOD2, CANX, KYNU, VEGFA,
EEF2, FNDC3B, GOLGB1, FLNA, KCNMA1, AKAP9, ITGA5, NRXN3, LOXL2, FNIP1, ENO1, RAB1A, LDHA, EGFR, PTGES2, PGK1, KMT2E, SLC6A6, GLG1, ZBTB20, MACF1, EXT1, GOLGA4, HNRNPC, ITGA3,
PSD3, COL6A2, CALU, SND1, HOOK2, BSG, MORF4L2, ELL2, TRIO, ARRDC3, SHB, HNRNPA2B1, HIVEP2, ABL2, ZMIZ1, ARIH1, POLR2A, AHNAK, COL6A1, TRA2A, DSCAM, ARB2A, PDIA6, SLC2A1, SEC24D,
BNIP3L, PGM3, DYNC1H1, SPTBN1, MCL1, ZNF395, GLS2, RND3, COPA, PDXDC1, GNAI3, GSE1, NPM1, PFKFB4, INTS6, CTSB, GFPT1, TNS3, PLOD2, PLEC, COPB1, TTC3, TNIP1, ITGA2, CDH11

Decreased expression (100):
- MT2A (metallothionein 2A)
- COL1A2 (collagen type I alpha 2 chain)
- TMSB10 (thymosin beta 10)
- COL1A1 (collagen type I alpha 1 chain)
- SPARC (secreted protein acidic and cysteine rich)
- MARCKS (myristoylated alanine rich protein kinase C substrate)
- SERPINE1 (serpin family E member 1)
- MAP1B (microtubule associated protein 1B)
- S100A6 (S100 calcium binding protein A6)
- TPM1 (tropomyosin 1)
- KLF7 (KLF transcription factor 7)
- PNRC1 (proline rich nuclear receptor coactivator 1)
- HLA-B (major histocompatibility complex, class I, B)
- ADAM9 (ADAM metallopeptidase domain 9)
- PI3 (peptidase inhibitor 3)
- LOX (lysyl oxidase)
- GPC6 (glypican 6)
- ZFP36L1 (ZFP36 like 1 zinc finger CCCH-type)
- PTBP3 (polypyrimidine tract binding protein 3)
- PFN1 (profilin 1)
- MT1X (metallothionein 1X)
- MAP4K5 (mitogen-activated protein kinase kinase kinase kinase 5)
- TMEM158 (transmembrane protein 158)
- INHBA (inhibin subunit beta A)
- TXNRD1 (thioredoxin reductase 1)
- FOSL1 (FOS like 1, AP-1 transcription factor subunit)
- EGR1 (early growth response 1)
- PLAT (plasminogen activator, tissue type)
- ARPC5 (actin related protein 2/3 complex subunit 5)
- NT5E (5'-nucleotidase ecto)
- ZMYM2 (zinc finger MYM-type containing 2)
- TANC2 (tetratricopeptide repeat, ankyrin repeat and coiled-coil containing 2)
- SLPI (secretory leukocyte peptidase inhibitor)
- UBE2Q2 (ubiquitin conjugating enzyme E2 Q2)
- RRAS2 (RAS related 2)
- C1orf21 (chromosome 1 open reading frame 21)
- ADAM10 (ADAM metallopeptidase domain 10)
- USP12 (ubiquitin specific peptidase 12)
- ACTG1 (actin gamma 1)
- RBPJ (recombination signal binding protein for immunoglobulin kappa J region)
- EIF2AK2 (eukaryotic translation initiation factor 2 alpha kinase 2)
- IFIT2 (interferon induced protein with tetratricopeptide repeats 2)
- IFITM3 (interferon induced transmembrane protein 3)
- NEK7 (NIMA related kinase 7)
- USP3 (ubiquitin specific peptidase 3)
- YWHAB (tyrosine 3-monooxygenase/tryptophan 5-monooxygenase activation protein beta)
- CEP290 (centrosomal protein 290)
- ARPC2 (actin related protein 2/3 complex subunit 2)
- NUCB2 (nucleobindin 2)
- MYO6 (myosin VI)
- PDE10A (phosphodiesterase 10A)
- SNX6 (sorting nexin 6)
- RTN4 (reticulon 4)
- SMIM14 (small integral membrane protein 14)
- NRG1 (neuregulin 1)
- CD109 (CD109 molecule)
- LUC7L3 (LUC7 like 3 pre-mRNA splicing factor)
- ZEB1 (zinc finger E-box binding homeobox 1)
- ADAMTS6 (ADAM metallopeptidase with thrombospondin type 1 motif 6)
- PHKB (phosphorylase kinase regulatory subunit beta)
- RPL36 (ribosomal protein L36)
- SMIM44 (small integral membrane protein 44)
- RPL19 (ribosomal protein L19)
- RNF11 (ring finger protein 11)
- PPP1R15B (protein phosphatase 1 regulatory subunit 15B)
- CRIM1 (cysteine rich transmembrane BMP regulator 1)
- DDX60 (DExD/H-box helicase 60)
- RFX7 (regulatory factor X7)
- ETV3 (ETS variant transcription factor 3)
- BRWD1 (bromodomain and WD repeat domain containing 1)
- GPCPD1 (glycerophosphocholine phosphodiesterase 1)
- DTNA (dystrobrevin alpha)
- GNAI1 (G protein subunit alpha i1)
- PLCB4 (phospholipase C beta 4)
- TIMP1 (TIMP metallopeptidase inhibitor 1)
- NUP153 (nucleoporin 153)
- LUZP1 (leucine zipper protein 1)
- RPL27 (ribosomal protein L27)
- MAP2K4 (mitogen-activated protein kinase kinase 4)
- NUP58 (nucleoporin 58)
- TES (testin LIM domain protein)
- G3BP1 (G3BP stress granule assembly factor 1)
- YBX3 (Y-box binding protein 3)
- NFIA (nuclear factor I A)
- JAK1 (Janus kinase 1)
- LRRC8C (leucine rich repeat containing 8 VRAC subunit C)
- EML4 (EMAP like 4)
- CARD16 (caspase recruitment domain family member 16)
- VEZT (vezatin, adherens junctions transmembrane protein)
- ZFP36 (ZFP36 zinc finger CCCH-type)
- PDE8A (phosphodiesterase 8A)
- HBS1L (HBS1 like translational GTPase)
- CYP1B1 (cytochrome P450 family 1 subfamily B member 1)
- REV3L (REV3 like, DNA directed polymerase zeta catalytic subunit)
- GRB2 (growth factor receptor bound protein 2)
- TENM2 (teneurin transmembrane protein 2)
- FNBP1L (formin binding protein 1 like)
- RAP1B (RAP1B, member of RAS oncogene family)
- UBE2R2 (ubiquitin conjugating enzyme E2 R2)
- LIMCH1 (LIM and calponin homology domains 1)

Gene list: ERK5-IN-2_SW 1088
ERK5-IN-2 perturbation in SW 1088 cell line (Tahoe Therapeutics)
